Organism: Homo sapiens
Source: Harmonizome dataset PerturbAtlas Signatures of Differentially Expressed Genes for Gene Perturbations
Set type: gene perturbation
Association: gene-gene perturbation associations by differential expression of gene A following perturbation of gene B
Measurement: gene expression by RNA-seq

Increased expression (1):
- NR2C2 (nuclear receptor subfamily 2 group C member 2)

Decreased expression (11):
SCAND3, FCGR2A, MAP1LC3B, COL6A3, SP100, LRRC75A, SNX27, JSRP1, ATG10, MRNIP, RMND5B

Gene set: Perturb_7613_KO_LARP1_SRP201361
KO perturbation targeting LARP1 in HEK293T cell line (Study accession: SRP201361) (PerturbAtlas)
